Organism: Homo sapiens
Source: Harmonizome dataset Tahoe Therapeutics Tahoe 100M Perturbation Atlas
Set type: drug perturbation
Association: gene-drug perturbation associations by differential expression of gene following drug perturbation
Measurement: gene expression by RNA-seq

Increased expression (100):
NAMPT, GAPDH, HIF1A, ERO1A, CDC73, PGK1, ACSL3, EGLN1, MDM2, RNF145, HSP90AB1, FBXO7, EPS8, VMP1, CTNNA1, UBE2H, LEF1, FNDC3B, NUP58, ZNF292, PTPN12, ENO1, LDHA, DHX15, FN1,
ESYT2, DSCAM, NEK7, RLF, RBM39, KMT2E, ARRDC3, PPFIBP1, APP, CCNL1, UBC, HELZ, TM9SF3, RBM33, SPRED1, ANXA2, NPM1, RTN4, WDR43, NT5C3A, MRTFA, PDIA3, MKLN1, RAD21, MATR3,
SPAG9, FOXJ3, SLMAP, IL6ST, RBPJ, UHMK1, UBE2D3, B4GALT5, NFKB1, TMEM123, ANXA5, INSIG2, HBP1, NFKBIZ, SLC2A3, USP3, COG5, BIRC2, BZW1, CPEB2, CAPZA2, BTAF1, PUM1, BHLHE40, CDK19,
SSBP2, RAD23B, PPP2CA, TOP1, ARL8B, TPR, CD109, TMEM178B, CSDE1, MARK3, RNMT, PIAS1, GALNT2, NAV2, PLA2G4A, MTPN, ARPC2, SUCO, AHR, BCLAF1, GPRC5A, NRIP1, PPP2R5E, CHD1, VAPA

Decreased expression (100):
- IMMP2L (inner mitochondrial membrane peptidase subunit 2)
- MAGI2 (membrane associated guanylate kinase, WW and PDZ domain containing 2)
- NLGN1 (neuroligin 1)
- IGFBP5 (insulin like growth factor binding protein 5)
- MT2A (metallothionein 2A)
- VGF (VGF nerve growth factor inducible)
- CTTNBP2 (cortactin binding protein 2)
- GPC6 (glypican 6)
- ITPR1 (inositol 1,4,5-trisphosphate receptor type 1)
- RUNX1 (RUNX family transcription factor 1)
- MDGA2 (MAM domain containing glycosylphosphatidylinositol anchor 2)
- FRMD4A (FERM domain containing 4A)
- NPAS2 (neuronal PAS domain protein 2)
- EHBP1 (EH domain binding protein 1)
- COL19A1 (collagen type XIX alpha 1 chain)
- SNTB1 (syntrophin beta 1)
- CPED1 (cadherin like and PC-esterase domain containing 1)
- PTPRM (protein tyrosine phosphatase receptor type M)
- PCDH7 (protocadherin 7)
- PITPNC1 (phosphatidylinositol transfer protein cytoplasmic 1)
- FMN1 (formin 1)
- SCFD2 (sec1 family domain containing 2)
- TIMP3 (TIMP metallopeptidase inhibitor 3)
- TBC1D22A (TBC1 domain family member 22A)
- KIRREL1 (kirre like nephrin family adhesion molecule 1)
- MACROD2 (mono-ADP ribosylhydrolase 2)
- NAV1 (neuron navigator 1)
- DCBLD2 (discoidin, CUB and LCCL domain containing 2)
- LINGO2 (leucine rich repeat and Ig domain containing 2)
- IFI16 (interferon gamma inducible protein 16)
- MAML3 (mastermind like transcriptional coactivator 3)
- NAV3 (neuron navigator 3)
- PTK2 (protein tyrosine kinase 2)
- TMTC2 (transmembrane O-mannosyltransferase targeting cadherins 2)
- PPFIA4 (PPFI scaffold protein A4)
- GBE1 (1,4-alpha-glucan branching enzyme 1)
- POLR2A (RNA polymerase II subunit A)
- SETBP1 (SET binding protein 1)
- BACE2 (beta-secretase 2)
- CABIN1 (calcineurin binding protein 1)
- SERPINE2 (serpin family E member 2)
- PAX3 (paired box 3)
- NDRG1 (N-myc downstream regulated 1)
- CALD1 (caldesmon 1)
- SOX5 (SRY-box transcription factor 5)
- FBXL7 (F-box and leucine rich repeat protein 7)
- EGR1 (early growth response 1)
- PDE10A (phosphodiesterase 10A)
- TRIM2 (tripartite motif containing 2)
- AGAP1 (ArfGAP with GTPase domain, ankyrin repeat and PH domain 1)
- ST6GALNAC3 (ST6 N-acetylgalactosaminide alpha-2,6-sialyltransferase 3)
- C10orf90 (chromosome 10 open reading frame 90)
- CDK14 (cyclin dependent kinase 14)
- RNF213 (ring finger protein 213)
- NEGR1 (neuronal growth regulator 1)
- GALNT18 (polypeptide N-acetylgalactosaminyltransferase 18)
- CEMIP2 (cell migration inducing hyaluronidase 2)
- EXOC4 (exocyst complex component 4)
- ADAM19 (ADAM metallopeptidase domain 19)
- MRPS6 (mitochondrial ribosomal protein S6)
- PTCHD4 (patched domain containing 4)
- IGFBP3 (insulin like growth factor binding protein 3)
- CUX1 (cut like homeobox 1)
- LRMDA (leucine rich melanocyte differentiation associated)
- SCD (stearoyl-CoA desaturase)
- RPL37A (ribosomal protein L37a)
- PARVB (parvin beta)
- PFKFB4 (6-phosphofructo-2-kinase/fructose-2,6-biphosphatase 4)
- TAS2R14 (taste 2 receptor member 14)
- ZMIZ1 (zinc finger MIZ-type containing 1)
- PHC2 (polyhomeotic homolog 2)
- TMSB10 (thymosin beta 10)
- CTBP2 (C-terminal binding protein 2)
- HSP90AA1 (heat shock protein 90 alpha family class A member 1)
- ASPH (aspartate beta-hydroxylase)
- IGF1R (insulin like growth factor 1 receptor)
- KCNQ5 (potassium voltage-gated channel subfamily Q member 5)
- MEIS2 (Meis homeobox 2)
- HMGA2 (high mobility group AT-hook 2)
- SLC4A7 (solute carrier family 4 member 7)
- WNK1 (WNK lysine deficient protein kinase 1)
- RPL36 (ribosomal protein L36)
- MEF2C (myocyte enhancer factor 2C)
- ATXN1 (ataxin 1)
- RPS3 (ribosomal protein S3)
- CFAP20DC (CFAP20 domain containing)
- ARNT2 (aryl hydrocarbon receptor nuclear translocator 2)
- TLE4 (TLE family member 4, transcriptional corepressor)
- EBF1 (EBF transcription factor 1)
- CPQ (carboxypeptidase Q)
- FGF13 (fibroblast growth factor 13)
- DYNC1H1 (dynein cytoplasmic 1 heavy chain 1)
- HIPK2 (homeodomain interacting protein kinase 2)
- ZNF704 (zinc finger protein 704)
- PLCB1 (phospholipase C beta 1)
- RPS19 (ribosomal protein S19)
- LARGE1 (LARGE xylosyl- and glucuronyltransferase 1)
- NAALADL2 (N-acetylated alpha-linked acidic dipeptidase like 2)
- UTRN (utrophin)
- SEMA5A (semaphorin 5A)

Gene set: Bosentan (hydrate)_C32
Bosentan (hydrate) perturbation in C32 cell line (Tahoe Therapeutics)
